Organism: Homo sapiens
Source: CM4AI KOLF21J CRISPRi Gene Perturbation Atlas, Harmonizome

Up-regulated genes (207):
A3GALT2 ABCG5 ABI3BP ACKR1 ALOX15 AMDHD1 ANKRD44 AOC1 APOL6 AQP6 ARID3C ATOH7 ATP6V1C2 AVPR1A B3GNT8 BAHCC1 BRD10 BTNL3 C1GALT1C1L C6orf163 C8orf48 CATSPERZ CBLIF CCL22 CD80
CDCP2 CFAP206 CFAP47 CHPF2 CHRNB3 CKM CLCA1 CLEC1A CLEC3A CLEC6A CLEC9A CNTF CNTFR COL20A1 CREM CRYBB2 CSRP3 CST4 CSTA CX3CL1 CXCL14 DCST1 DDTL DNAAF6 DNAJC22
DNAJC5G DTNB DUOXA1 DYNLT5 EBF2 EOMES EXTL1 F2 F2RL2 FAM135B FAM228A FCN3 FOLR3 FOXR1 FOXS1 GARNL3 GINS4 GJB3 GPR26 GRB10 GRSF1 GUCY2D H2BC3 HMGCS2 HOMEZ
HORMAD1 HRH1 HSH2D HTR3E HYDIN IBSP IL1A IL1R1 IL32 INHBC KCNE1 KCNK4 KIAA0753 KLF2 KRT72 LAYN LOC102724877 LOC114841035 LONRF3 LRRC10B LRRC24 LRRC38 LRRC46 LRRC74A LY6G6D
LY6L MAB21L2 MAP3K11 MOS MRC1 MRRF MS4A12 MUC1 MUC22 MUCL1 MYL4 NALCN NCKAP1 NDUFA12 NKX2-2 NKX2-5 NLGN2 NLRP4 NLRP5 NOC4L NR1I3 NRARP OAS2 OR2A14 OR6B1
P2RY13 PAX4 PLGLB2 POU3F2 PPP1R16B PRDM13 PRDM7 PRICKLE4 PRSS21 PRTN3 PXDC1 PYDC5 RABAC1 RAET1E RAG2 RASAL3 RIMBP2 RIPPLY2 RP1 RPL36 RPL37A RPLP2 SCT SEC62 SERPINA5
SHISA8 SIDT1 SLC12A5 SLC25A29 SLC25A31 SLC27A2 SLC28A1 SLC39A1 SLC47A1 SMIM30 SMLR1 SOAT2 SOS2 SPAAR SPACDR SPDEF SPEN SPINK4 SPINK6 SPMIP11 SPMIP6 SRGN ST6GALNAC1 STAP1 STMND1
SULT1C3 TARBP2 TBX22 TEKT5 TEX48 THTPA TIMD4 TMEM100 TMEM276-ZFTRAF1 TNFRSF19 TRA2A TRIM50 TSSK4 TTC36 TTLL2 TWIST1 ULBP1 USP17L2 USP9X UTP18 VN1R2 VXN WDR48 XCL1 XRCC5
YBX1 ZFAND5 ZNF438 ZNF503 ZNF507 ZNF98 ZNF99

Silenced gene: LGI2
